Gene set: CPC006 U937 6H-l-690,488-10.0
Species: Homo sapiens
Database: Enrichr library LINCS L1000 Chem Pert
Set type: genes differentially expressed after treatment with a drug or compound
Resource: https://clue.io/

Up-regulated or higher (56):
- AAK1 (AP2 associated kinase 1)
- AASS (aminoadipate-semialdehyde synthase)
- ABR (ABR activator of RhoGEF and GTPase)
- ADCYAP1 (adenylate cyclase activating polypeptide 1)
- ADH5 (alcohol dehydrogenase 5 (class III), chi polypeptide)
- ANO10 (anoctamin 10)
- ATF7IP (activating transcription factor 7 interacting protein)
- BARX1 (BARX homeobox 1)
- BIRC2 (baculoviral IAP repeat containing 2)
- C5 (complement C5)
- CEP76 (centrosomal protein 76)
- CFH (complement factor H)
- CHRNA3 (cholinergic receptor nicotinic alpha 3 subunit)
- COCH (cochlin)
- CPD (carboxypeptidase D)
- CSF3R (colony stimulating factor 3 receptor)
- DAPK2 (death associated protein kinase 2)
- DDX17 (DEAD-box helicase 17)
- DIMT1 (DIM1 rRNA methyltransferase and ribosome maturation factor)
- DSP (desmoplakin)
- ELK4 (ETS transcription factor ELK4)
- FGF14 (fibroblast growth factor 14)
- FSD1 (fibronectin type III and SPRY domain containing 1)
- GNAS (GNAS complex locus)
- GRN (granulin precursor)
- GTF2H3 (general transcription factor IIH subunit 3)
- H4C3 (H4 clustered histone 3)
- HDC (histidine decarboxylase)
- HEATR1 (HEAT repeat containing 1)
- HNRNPA3 (heterogeneous nuclear ribonucleoprotein A3)
- HUNK (hormonally up-regulated Neu-associated kinase)
- IGF1R (insulin like growth factor 1 receptor)
- ITGB4 (integrin subunit beta 4)
- JUN (Jun proto-oncogene, AP-1 transcription factor subunit)
- KRAS (KRas proto-oncogene, GTPase)
- LILRB3 (leukocyte immunoglobulin like receptor B3)
- LOC100508797
- MFNG (MFNG O-fucosylpeptide 3-beta-N-acetylglucosaminyltransferase)
- MLEC (malectin)
- NKAPD1 (NKAP domain containing 1)
- NOTCH2 (notch receptor 2)
- NPRL2 (NPR2 like, GATOR1 complex subunit)
- NRP2 (neuropilin 2)
- OLFML2B (olfactomedin like 2B)
- PATJ (PATJ crumbs cell polarity complex component)
- PHKA1 (phosphorylase kinase regulatory subunit alpha 1)
- PPFIBP1 (PPFIB scaffold protein 1)
- RAB31 (RAB31, member RAS oncogene family)
- SPAG4 (sperm associated antigen 4)
- TALDO1 (transaldolase 1)
- TANC2 (tetratricopeptide repeat, ankyrin repeat and coiled-coil containing 2)
- TM9SF3 (transmembrane 9 superfamily member 3)
- TMEM38B (transmembrane protein 38B)
- TRIM13 (tripartite motif containing 13)
- TRPM3 (transient receptor potential cation channel subfamily M member 3)
- ULK2 (unc-51 like autophagy activating kinase 2)

Down-regulated or lower (68):
ADCK2 ADCY2 AGL ALDOA APMAP ARFGAP1 ARHGAP28 ARL6IP1 ATP2A3 ATP2C1 ATP6V0A2 ATXN7L1 BCL7A C8A CALCRL CALM1 CAPN2 CCDC25 CCND3 CDC14B CEBPE CEP85 CEP97 CLEC1B CNTNAP1
CTNND1 DAXX DDX5 DNAJC22 DPP6 EDA2R EEF1D ENPP1 ESRRA ETF1 GBX2 GPD2 HNRNPH2 HPGDS ICAM1 INPP1 LHX1 LPGAT1 MROH9 NCK2 NOP14-AS1 NPEPL1 NQO2 NR2E3 OR10J1
OXCT1 PAGR1 PPP2R3C REEP4 RIOX1 RPA1 RPL18 RREB1 SIKE1 SKP1 SMNDC1 SOX11 SPEN SSTR3 TGM2 TNIP1 ZNF10 ZNF862
